# CPC006 HCC515 24H-b675700.cdx-0.04

Organism: Homo sapiens
Source: Enrichr library LINCS L1000 Chem Pert
Set type: genes differentially expressed after treatment with a drug or compound
Resource: https://clue.io/

Up-regulated or higher (154):
ADAM23, ADCYAP1, ADD1, ADRA2C, AGGF1, AGO2, AK2, ALDH18A1, ALDH1B1, AMZ2, ANP32A, AOX1, AP5S1, APEH, AQP1, ARHGEF3, ARID5B, ASB4, ASCC1, ASRGL1, ATG13, ATOH1, ATXN10, BMP15, BMP7,
BSPRY, C5, C6orf62, CACNA1G, CACNG4, CALM3, CALU, CAP1, CAPN10, CAPN11, CAPZA2, CBFA2T3, CBX7, CCDC106, CCL25, CD244, CD81, CD99, CDC20, CDHR1, CDIPT, CDKN3, CEP192, CEP83, CERS4,
CFH, CHD1L, CHIT1, CHRNA9, CLN5, CNTN1, COL1A1, CRABP1, CRAT, CSPG5, CST8, CTBP1, CTBP2, DCTD, DECR1, DENND2D, DGCR8, DHRS7, DICER1, DLEC1, DLEU2, DNMT3L, DPM2, DST, DUX1,
DYNC1LI1, EDEM3, EIF4E, ELAC2, EP300, EPB41L3, EPOR, ERBIN, ERGIC3, ERLIN1, ESR1, ETV2, FAM234B, FAS, FHIP2B, FOSL2, FOXRED2, GAPDH, GLUL, GPR37, GTF2H2B, GYG2, HADH, HFE, HIGD1B,
HINT1, HIVEP1, HLF, HMX1, HNF4A, HNF4G, HOXD1, HSD17B11, HSP90B1, HSPH1, IFNA2, IGHM, INSL4, KATNB1, KLK8, KNL1, LOXL1, LOXL3, LYRM1, MAGEB2, MCOLN1, MELK, MIS18A, MPC2, MPIG6B,
MTHFD2, MVB12B, NREP, OAS2, OAT, OTULINL, PAX8, PHGDH, PHKB, PKP3, PNLIPRP2, PPAN, PTK2B, RAP1GAP, RBPMS, RFC2, RITA1, SGSH, SH3BP5, SLC66A2, SPACA9, STIMATE, SYK, TAF4, TKFC,
TOMM70, VWA7, XYLB, ZBTB35

Down-regulated or lower (263):
ABHD2, ABHD5, ACOT13, ACTB, ACTR5, ADAM5, ADAR, ADCK2, ADCY1, ADGRA2, ADGRB3, ADGRE3, ADH5, ADO, AGGF1, AKAP9, AKT1, AKTIP, ALAD, ALCAM, ALDH6A1, ALG12, ALOX12, AMBRA1, AMD1,
AMH, ANK1, ANK2, ANKLE2, ANKRD13C-DT, ANKRD2, ANKRD27, ANO10, ANXA2P3, AP4S1, APAF1, APMAP, APOA1, APPBP2, APRT, ARAP3, ARFIP1, ARHGAP33, ARHGDIB, ARHGEF40, ARL1, ARMC8, ASB1, ATF4, ATP5MJ,
ATP5PD, ATP6V0A1, ATP6V1D, ATP8B2, ATP8B4, BABAM2, BBIP1, BCKDHB, BCL6, BCL7A, BCLAF1, BIN1, BLCAP, BLOC1S1, BMAL1, BRD4, BTF3, BTN3A1, CACNA1I, CACNG1, CACNG2, CADM4, CAP2, CAPN6, CASK,
CASKIN2, CCDC33, CCDC40, CCDC81, CCL22, CD164, CD47, CD55, CD68, CDC14A, CDC14B, CDC16, CDH18, CDH2, CDHR5, CDKL3, CDKL5, CDKN2D, CENPA, CEP85, CES3, CHI3L1, CHIC2, CHN1, CHST3,
CIAO3, CLEC5A, CLEC7A, CMA1, CMAS, CNOT4, CNTNAP1, COA1, COCH, COL4A6, COL5A1, COPB2, COPE, COX11, COX5B, CPSF7, CRYBB1, CRYGC, CSGALNACT2, CSPG4, CTAG2, CTNNA1, CTRL, CYP2C9, CYTH1,
DAXX, DCP1A, DCPS, DDAH1, DDX47, DEGS1, DHX34, DMPK, DNAAF2, DNAH3, DNAJC6, DNASE2, DOT1L, DPT, DUSP3, EFNA4, EGFL6, EGFR, EIF5A, ELAVL1, ELF4, ELMO1, ENPP1, EPHA4, ERG,
EVX1, FERMT2, FGF18, FGFR1, FH, FLAD1, FOLH1, FRAT2, FUBP1, FXYD3, GABBR1, GABRA5, GABRG2, GABRP, GABRR2, GAD2, GAPVD1, GAS7, GFAP, GFI1B, GFRA3, GK, GMIP, GMPR2, GNB3,
GPATCH3, GPLD1, GPM6A, GPRASP3, GRM8, GTF2A1, GZMH, H2AC4, H2AC6, H2AC8, H2AZ2, H2BC5, HBB, HESX1, HIF1AN, HLA-DMA, HLA-DRA, HNRNPC, HNRNPL, IDH3G, IKBKB, IKBKE, IL1B, IL27RA, ITCH,
JMJD6, JMJD7, KCND2, KCNK15, KIFBP, KIR2DS5, KYAT3, LDHC, LINC00574, LINC01565, LRRC41, LSR, MACF1, MBTPS1, MSH6, MTA1, NAV2, NENF, NPR2, NR0B1, NR0B2, NR1H2, NR3C1, NRIP3, NT5DC2,
NUBP2, OXCT1, P2RY14, P2RY2, PDE4DIP, PIK3R3, POP4, PPFIBP2, PPIA, PPP1CA, PRKACA, PSMG1, PTK2, PTPRC, PVR, RBM6, RETREG2, RPS6KA1, RRN3, SACK1E, SATB1, SHC1, ST3GAL5, STAT5B, TEAD3,
TFIP11, TGFBR2, TIMM17B, TMED10, TMEM230, TPD52L2, TRAPPC6A, TRIB1, TSLIG2, TSPAN4, TSR3, ULK2, WDR83OS
